# BE-05-KR03_0.01uM

Organism: Homo sapiens
Source: Harmonizome dataset NIBR DRUG-seq U2OS MoA Box Gene Expression Profiles
Set type: drug perturbation
Association: gene-drug perturbation associations by differential expression of gene following drug perturbation
Measurement: gene expression by RNA-seq

Dose=0.01uM, 5-chloro-N4-(2-(isopropylsulfonyl)phenyl)-N2-(2-methoxy-4-(4-(4-methylpiperazin-1-yl)piperidin-1-yl)phenyl)pyrimidine-2,4-diamine, Inhibitors of Signal Transduction Pathways;ALK Inhibitors targeting ALK (Novartis, 16038120)

Increased expression (56):
RPL35, TMEM258, FAU, RPL30, PSMB6, RPS14, UXT, RPS3, LGALS1, NME1-NME2, RPS19, S100A2, RPS16, UBC, COX6A1, RPS10, COX5B, MRPL41, NDUFA11, CHCHD5, S100A6, NDUFB11, JPT1, C12orf57, UQCR11,
COX8A, RPLP2, NDUFA13, RPS5, UPP1, RPL36, NENF, RPL10A, GSTP1, FES, RPL8, ZNHIT1, RPL18A, NDUFS6, SIVA1, PTRHD1, ZNF90, TIMM10, CCDC167, C6orf58, RPL28, COX6B1, RPS9, RPL13A, BOLA2B,
NDUFB7, RPSA, PHPT1, ZNF593, NDUFB9, LAMTOR4

Decreased expression (1):
- NFKBIA (NFKB inhibitor alpha)

Link: https://pubchem.ncbi.nlm.nih.gov/compound/16038120
